Gene list: MGS1077 Murine C2C12 myotube 6h diff v 0h diff GSE16992
Species: Mus musculus
Database: Enrichr library SysMyo Muscle Gene Sets
Study: GSE16992
Set type: genes differentially expressed in disease samples or models against controls
Resource: http://sys-myo.rhcloud.com/

Up-regulated or higher (157):
Mt2 Tmem87a Syvn1 Arhgap23 Msmo1 Lamb3 Rab40b Kctd11 Pald1 Arhgef2 Lama5 Ifi27l2b Ldlr Khdrbs3 2310022B05Rik 1700012B07Rik Lss Tnfrsf12a Dnmbp Zyx Plec Rtkn Aopep Hsd17b12 Hdac7
Gpr108 Ebp Tmed7 Bop1 Klhl30 Rin1 Anxa8 Sema3d Wdr1 Ube2g2 Sec61a1 Cavin4 Nicol1 Actn4 Shisa4 Tesk1 Lyrm4 Ide Nfkb2 Lrrk1 Enho Gorasp2 Grtp1 Cby1 Gpc1
Sqle Gpr15lg Hspa5 Arhgap1 Swap70 Bbc3 Sec13 Mlf2 Fads2 Ndrg1 Nes Stk17b Fads3 Get3 Trp53inp2 Zfp954 Tppp3 Crls1 Hmgcs1 Rfk Eda2r AI837181 Pimreg Scx Asb5
Vgll3 Grk6 Gpr20 Nsdhl Actg2 Sema4c 4930474N05Rik Gadd45b 2310061I04Rik Akt1s1 Eps8l2 Tmem123 Irx2 Bsg Igfbp6 Tgfb1i1 Tfrc Tesk2 Cd74 Guca2b Stard4 Chchd2l2 Rrm1 Tagln Gpr176
Gss Mfsd2a Vcl Porcn Tbc1d10a Glipr1 Ccng2 Fhad1 Gpi1 Baiap2l1 Cdhr1 Tbl3 Snx7 Wfikkn2 Acat2 Aif1l Arl6ip5 Hdac5 Pim2 Adamts4 Ccn4 Rtn1 Chd1l Gpx1 Thbs1
Flna Mvd Cyp51 Tnc Glipr2 Wnt10a P2rx5 Yif1b Sec24d Lrrc59 Ankrd13a Myo1c Dhcr24 Serp1 Sema7a Rassf7 2200002D01Rik Gpat3 Mat2b Dnajb9 Galnt18 Zbtb47 Platr10 Mfap5 Gnai1
Acly Slc33a1 Tmed3 Cic Sc5d Snrpb Myl9
